Experiment: TET2 DEPLETION HUMAN GSE51901 CREEDSID GENE 2988 DOWN
Species: Homo sapiens
Database: ChEA3 benchmark signatures
Content: genes that go down after a single transcription factor is knocked out, knocked down or overexpressed (GEO study)

Genes (296):
A2M ACAD8 ACBD7 ACTG2 ACVR1 AIG1 ALDH16A1 ALDH7A1 ANAPC15 ANXA2P2 ANXA3 AP2M1 ARHGAP18 ARHGEF12 ARHGEF35 ARHGEF5 ASB1 ASL ATP6V1G2 B2M B3GALT1 BAG2 BARD1 BBS4 BID
BIN1 BOK C1S CAB39L CABLES1 CAMK2D CARD6 CASP8 CCDC124 CCNA1 CCNDBP1 CD53 CDCA7 CDH6 CDX4 CGAS CHAC1 CLEC4D CLEC6A CMKLR2 CNKSR1 CNPPD1 COA5 COL18A1 COMMD2
COX6B1 COX8A CPXM1 CRABP1 CRCP CREG1 CRYBB1 DDAH1 DDX25 DHRS11 DNAJC12 DPP4 DRAP1 DUSP6 EDF1 EDIL3 EDNRB EHHADH EMC4 ENTREP1 EPB41L5 EPCAM EPHA3 ESRP1 ETS1
FGF2 FIGN FKBP7 FLI1 FLT1 FRZB GAP43 GATC GATM GGH GJA5 GLT8D2 GNG11 GPM6A GRB14 GREM1 GRHPR GRPR GULP1 GUSB H2AC15 H2BC21 H4C14 H4C15 HAND1
HINFP HLA-DMA HLA-DPB1 HLA-DQB1 HLA-DRA HLA-DRB3 HLA-DRB4 HPGD HSPB8 HYLS1 IL13RA2 ISYNA1 KBTBD8 KCND2 KCTD7 KDM4D KIF1A KLF7 KLHL4 KRT10-AS1 LACTB LAMA2 LAMP5 LANCL1 LCMT2
LHFPL6 LHX2 LIMK1 LIN7A LINC00174 LINC00537 LMO3 LRRC17 LRRN3 LRRTM3 LYVE1 MAFIP MAL2 MANEAL MANSC1 MAP2 MAP2K5 MEF2C MEIS2 MFAP1 MICA MME MPPED2 MRPL2 MRPL46
MYB NAB1 NDUFA2 NDUFB3 NECAP1 NEDD4 NFIA NFIB NGRN NIFK NLRP4 NMI NMNAT2 NNAT NR3C1 NRK NRSN2 OLIG3 PAFAH1B2 PARP8 PARVA PBX2 PC PCDH18 PCDHB17P
PCDHB18P PCDHB3 PCDHB8 PDE3A PDE4B PDZD4 PEAK1 PEX11B PFN2 PLCD1 PLCL2 PLXDC2 PMP22 PPIL3 PRNP PTPRM PTPRU PUS10 PXDC1 RAB25 RABGEF1 RIC3 RIMS2 RIOX2 RIPK1
RIPOR2 RMDN3 RNASEH2B RNF25 RNF26 RNLS ROMO1 RPEL1 RPL39L RTP1 RWDD2B RXRG S100A16 SAT1 SATB2 SBDS SC5D SCFD2 SCG3 SCG5 SCRN3 SDC2 SDHD SELENOP SEMG1
SERTAD4 SGMS2 SHISA3 SLC16A2 SLC25A38 SLC38A5 SLC44A3 SLC9A7 SMAD3 SNAP23 SNORD109A SNORD116-18 SNORD116-21 SNORD64 SP140L SPATS2L SPC25 SPINT1 SPOCK1 SRSF8 STAG3L4 STAMBPL1 STK39 STRA6 SULT1C4
SYNPO2 THBS1 THYN1 TIMM8B TKFC TLCD5 TLE5 TMEM248 TMEM31 TMT1B TNFAIP6 TNFRSF11A TNFRSF11B TNIK TNMD TPM2 TPST1 TRAF3IP2 TRIM13 TSLIG3B TSPYL5 TVP23A TYRO3 TYW1 USP18
VAMP2 VGLL3 VMA22 VPS25 VPS29 WDR76 ZNF257 ZNF385D ZNF442 ZNF486 ZNF492 ZNF57 ZNF578 ZNF667-AS1 ZNF680 ZNF69 ZNF737 ZNF788P ZNF826P ZNF90 ZNF93
